Organism: Rattus norvegicus
Source: Enrichr library DrugMatrix
Set type: genes differentially expressed in rat or human cells and tissues after a compound
Resource: https://ntp.niehs.nih.gov/drugmatrix/

Up-regulated or higher (303):
Gjb1 Ldhal1 Ephx1 Cyp2c11 Mapk6 Cltc Gck Cavin3 Tbca Ei24 Haao Zfp36l1 Ppa1 Mtch2 Pdia3 Mrps12 Akr1d1 Gc Timm23 Rpl6 Cideb Ces1c Mrpl43 Gdi2 Scp2
Cyb5a Gnmt Wfdc2 Rps8 Avpr1a Acad8 Stbd1 Isca2 Rdh11 Map2k5 Cyp2c22 Pck1 Rnase4 Cyp3a18 Rpl23 Rcbtb2 Cyp1a2 Mrpl41 Atosa C1h19orf12 Mgmt Apoc1 Aadat Nfib Sccpdh
Tob2 Mrpl10 Acads Fam162a RGD1564906 Pxmp2 Psme1 Slc22a7 Lrp11 Fmo5 Slc22a1 Cd1d1 Khk Akap6 Calm2 Abcb6 Pemt Srsf11 Rnf128 Tspan12 Dram2 Cox7a2l Rapgef4 Polg2 Dao
Rpl18 Slc10a1 Btf3 Park7 Nr3c1 Cyp2c6 Sub1 Retsat Nme3 Atp5f1c Sult1a1 Ppm1a Proc Dusp7 Grpel1 Ube2r2 Alad Kynu Ndufb11 Ndufa10l1 Prdx4 Adss2 Arl8b Ubqln1 Sult2a1
Trap1 Pold4 Otc Cops9 Lipc Cyp51 Nipsnap3a Apcs Psmg1 Nudt21 Polr3b Scarb1 Pgrmc1 Ccl6 Src Sephs2 Vtn Ugt2b15 Mrpl15 Mif Apoa1 Uqcc2 Rdh7 C8b Sar1b
Nrep Pkdcc Sod1 Ndufs2 SULT1C1 Sec11c HIAT1 Fabp1 Itih3 Yipf5 Nqo1 Asgr1 Agl Mat1a Timm8a1 Adtrp Myd88 Immt Psmb9 Cdo1 Fabp7 Snrpb LOC685548 Nnt Herpud1
Canx Fetub Decr1 G0s2 Rnf19a Mpdu1 Bkgd Aox1 Uqcrh Hnrnpk LOC498277 Psma6 Enpep Stac3 Ndufs7 Uox Pgam1 Pigu Cyp2f4 Psmc1 Atp6v1f Lamp2 Mrpl27 Nr1h4 Pfdn5
Hprt1 Churc1 Txn1 Ubl4a Cstb Gclm Mxd4 Ldha Rps11 Vdac3 Stard10 Mrps35 Csde1 Cmc1 Tsku Psma4 Atp5po Sdf4 Copb2 Arf4 Apoe Tpt1 Gk Nme2 Vps29
Slc40a1 Carhsp1 Psmb2 Ssr2 Cyp4f6 Prdx1 Bsg Swi5 Mrpl16 Grhpr Tram1 Ubl3 Plbd1 Lamtor2 Mal2 Zfp354a Acly Adi1 Psme2 Sdc2 Rnf5 Nlrp6 Lsr Gsta3 Tubb4b
Aif1 Adh1c Arf5 Rpsa Rps5 Rpp14 Mrpl53 Mrps25 Pfkfb1 Orm1 HSD3B Cyp7a1 Sod2 Creg1 Pnp Ssx2ip Sdhd Baat Apoa5 Fmo1 Psmd6 Crym Aasdhppt Atp5pb Etf1
Dcxr Lrp1 Pebp1 Rcl1 Xylb Tmem176a Vegfa CES5 Msmo1 F10 Plau Luc7l2 Gadd45gip1 Hadh Pnrc2 Rarres2 Cib1 Clpx Cdc42 Mbl1 Rps20 Gspt1 Fbxo7 Ppp1r3c Echdc2
Ugdh Dpyd Rab5if Serpina3m Hsd17b6 Washc3 Spp2 Mfn2 Cyp2a2 Acsm2 Adra2b Cycs Nme1 Shmt2 Sec11a Nudt7 Sult1b1 Acsl4 Trir Cdc50a Macrod1 Abcb11 Dynll1 Amfr Cfi
Fth1 Ndufb7 Ndufa5

Down-regulated or lower (297):
Ebp, Abcc2, Comt, Mtarc2, Urod, S100a9, Anapc2, C1qbp, Ube2l6, Hp, Cul3, Rpl29, C9, Helz2, Csrp1, Mgat4b, Ahcy, Jtb, Ehhadh, Ndfip1, Gstt3, Atp5mc3, Enpp3, Cisd1, Col18a1,
Trnt1, Dmgdh, Faap24, Slc38a3, Serpina10, Tmub1, Pigr, Ip6k1, Nfe2l2, Inhbe, Kank1, Rps3a, Rpl12, Psmb7, Napa, Stat3, Slc25a25, Ywhah, Stat2, Gtf2b, Epb41l5, Dnajc3, Usp3, Htra1, Rad23b,
Rexo2, Banf1, Psmd2, Adora3, Rps19, Hacl1, Serpina3n, Upb1, Foxa3, Acadm, Pdia5, Serping1, Marf1, Nit2, Nedd8, Acox1, Rps10, Plbd2, C4bpa, Atp5f1a, Acaa1b, Mrfap1, Cib2, Babam2, Ndufb5,
Abca8a, Nherf1, Fgb, Puf60, Itih4, Acaa2, Acox2, Alcam, Pgap6, Rai14, Tsc22d1, Reln, Plpp3, Dusp2, Prg2, Peli1, Akap4, Ier2, Sptbn1, Rida, Fam120a, Sfr1, Vdac2, Use1, Psmb4,
Rab11a, Xpo7, Vkorc1, Tmem205, Atp1b1, Serf2, Mgat2, Pecr, Atp6ap2, Rpl35a, Tmem223, P4hb, Cxcl1, Azgp1, Tars1, Rack1, Hao2, Uxt, Slc19a2, Ppp2r1b, Slc25a30, Serpina11, Acsl3, Osgin1, Acp3,
C4bpb, Cpb2, Dus1l, Mrpl11, Rab38, Rps15, Icam1, Acy1, Scn4a, Btg2, Fbxw5, Gamt, Sf3b2, Akap17a, Sars1, A2m, Son, Ftcd, Ifrd1, Eef1b2, Atp6v0b, Glod5, Rpl32, Alas2, Hal,
Selenbp1, Mgst1, Cyp17a1, Slc22a18, Gadd45a, Phlda3, Hspa5, Cox5a, Tst, Pccb, Selenof, Asic3, Srsf5, Serpina3c, Selenop, Ctdsp1, Fcna, Nptxr, Rdh16, Rab17, G6pc1, Etfb, Prph, Rbis, Gstm1,
Tacr1, Uso1, Copz1, Popdc2, Ctsh, Hsd17b2, Rps7-ps20, Ibsp, Atp5mc2, Rps6, Igfbp2, Tmem256, Fbp1, Sqor, Hmga2, Pklr, Samm50, Capn15, Slc37a4, Pts, Akr1c14, Cxcl12, Tmem150a, Enpp1, G3bp2,
Tmbim6, Oaf, Plg, Rpl10, Adipor2, Mgat3, Sdf2l1, Lcat, Atf3, Slc25a3, Cisd3, Nlgn2, Sert1, Tnfaip1, Cpn1, Atp5mc1, Wdr83os, C3, Dstn, Serp1, Ghdc, Ctsc, Rrp7a, Slc6a13, Clta,
Echdc1, Hsd17b12, RGD1561181, Tmem14c, Ndufa3, Alb, RGD1565157, Hrg, Actl6a, Dapk1, Hspe1, Glul, UGT1A6, Serpind1, Acsl1, Slpi, Rbbp7, Perp, Ppm1f, Cth, Lypla1, Srd5a1, Cpq, Fads1, Kdelr1,
Tm4sf4, Txndc15, Tmed9, Rpl10a, Myh9, Dhtkd1, Ldhd, Mvk, Sdcbp, Prodh2, Phb2, Snw1, Mmp2, Chst10, Slc38a2, Tcp1, Papss1, Ppp4r3a, Rpl39, Cox7b, Kmt2b, Pmpca, Rpl21, Timm10, Rps17,
Katnbl1, Pabir1, Hpn, Slco2b1, Zfp638, Mrps5, Vps51, Aldh3a2, Tpsb2, Hadhb, Dio1, Sult1e1, C5l1, Kcna2, Cops4, Gdf15, Sdhb, Ca3, Pttg1ip, Furin, Dgat2, Tfrc

Set: Acetazolamide-47 mg/kg in Corn Oil-Rat-Liver-5d
